Fusidic acid_HOP62
Homo sapiens, Harmonizome dataset Tahoe Therapeutics Tahoe 100M Perturbation Atlas

Fusidic acid perturbation in HOP62 cell line (Tahoe Therapeutics)

Set type: drug perturbation
Association: gene-drug perturbation associations by differential expression of gene following drug perturbation
Measurement: gene expression by RNA-seq

Increased expression (100):
SERPINE1, PLOD2, ENO1, COL6A3, MT2A, COL6A2, HSP90AB1, HSP90B1, HSP90AA1, HNRNPA2B1, TRIO, CD44, GBE1, ASPH, CXCL8, MYH9, LDHA, COL5A1, PKM, DST, ERRFI1, CALR, HSPA5, SEPTIN9, HSPA8,
SLC2A3, AKAP12, ITGB1, MAP4K4, HIVEP2, RRM2, MPRIP, CANX, FAM13A, TPT1, PTPRM, SPTBN1, CALM1, RPS3, CAPRIN2, RPL12, NAP1L1, NPM1, PRELID2, ZBTB38, KCNMA1, SIPA1L1, HNRNPU, WWOX, SMAD3,
ADM, PLEC, INTS6, DDX5, BHLHE40, YWHAZ, TPM3, BZW1, LAMC1, RPS12, SPOCK1, SPTAN1, ACTN1, HNRNPA1, APP, ABL2, PRKDC, ANGPTL4, EEF2, MACF1, IER3, FOSB, HNRNPH1, PPP1R15A, TNS1,
GFPT2, PDIA4, KPNA4, NALF1, RPL35A, ERO1A, TFRC, CRIM1, RPL26, CTNNA1, EEF1A1, SYNE2, ZNF638, WSB1, JAG1, YBX1, RPLP1, DSPP, HNRNPK, NFE2L1, PITPNC1, MAP1B, COL7A1, RPL37A, DTNA

Decreased expression (100):
- GAPDH (glyceraldehyde-3-phosphate dehydrogenase)
- VIM (vimentin)
- IGF2 (insulin like growth factor 2)
- COL6A1 (collagen type VI alpha 1 chain)
- FN1 (fibronectin 1)
- CDH13 (cadherin 13)
- SIPA1L3 (signal induced proliferation associated 1 like 3)
- CDCP1 (CUB domain containing protein 1)
- TENM2 (teneurin transmembrane protein 2)
- ACTG1 (actin gamma 1)
- CLMP (CXADR like cell adhesion molecule)
- HMGA2 (high mobility group AT-hook 2)
- SBF2 (SET binding factor 2)
- EGR1 (early growth response 1)
- FNDC3B (fibronectin type III domain containing 3B)
- PHLDA1 (pleckstrin homology like domain family A member 1)
- CCND1 (cyclin D1)
- RTN4 (reticulon 4)
- SPARC (secreted protein acidic and cysteine rich)
- IGFBP4 (insulin like growth factor binding protein 4)
- COL1A1 (collagen type I alpha 1 chain)
- TMEM165 (transmembrane protein 165)
- ANKRD28 (ankyrin repeat domain 28)
- TUBB6 (tubulin beta 6 class V)
- GLIS3 (GLIS family zinc finger 3)
- IGFBP3 (insulin like growth factor binding protein 3)
- OSMR (oncostatin M receptor)
- SETD5 (SET domain containing 5)
- NF1 (neurofibromin 1)
- TANC2 (tetratricopeptide repeat, ankyrin repeat and coiled-coil containing 2)
- TMSB10 (thymosin beta 10)
- WASF2 (WASP family member 2)
- ZBTB20 (zinc finger and BTB domain containing 20)
- PLEKHA5 (pleckstrin homology domain containing A5)
- BMPR2 (bone morphogenetic protein receptor type 2)
- ANTXR2 (ANTXR cell adhesion molecule 2)
- AGRN (agrin)
- ARPC2 (actin related protein 2/3 complex subunit 2)
- CBFA2T2 (CBFA2/RUNX1 partner transcriptional co-repressor 2)
- PCNX4 (pecanex 4)
- RIN2 (Ras and Rab interactor 2)
- CUX1 (cut like homeobox 1)
- ZMYND8 (zinc finger MYND-type containing 8)
- P4HB (prolyl 4-hydroxylase subunit beta)
- GNB1 (G protein subunit beta 1)
- POLR2A (RNA polymerase II subunit A)
- BCAT1 (branched chain amino acid transaminase 1)
- MYADM (myeloid associated differentiation marker)
- S100A10 (S100 calcium binding protein A10)
- SYMPK (symplekin scaffold protein)
- PRR11 (proline rich 11)
- HM13 (histocompatibility minor 13)
- PPP1R13L (protein phosphatase 1 regulatory subunit 13 like)
- SDK1 (sidekick cell adhesion molecule 1)
- CD109 (CD109 molecule)
- FMN1 (formin 1)
- RAI14 (retinoic acid induced 14)
- DSTN (destrin, actin depolymerizing factor)
- ENO2 (enolase 2)
- SREBF2 (sterol regulatory element binding transcription factor 2)
- CFDP1 (chromatin remodeling protein CFDP1)
- BASP1 (brain abundant membrane attached signal protein 1)
- RAB5A (RAB5A, member RAS oncogene family)
- MIS18BP1 (MIS18 binding protein 1)
- APOLD1 (apolipoprotein L domain containing 1)
- ZNF609 (zinc finger protein 609)
- SMURF2 (SMAD specific E3 ubiquitin protein ligase 2)
- GOSR1 (golgi SNAP receptor complex member 1)
- KHDRBS1 (KH RNA binding domain containing, signal transduction associated 1)
- TAOK1 (TAO kinase 1)
- BIRC6 (baculoviral IAP repeat containing 6)
- IL1B (interleukin 1 beta)
- MBD5 (methyl-CpG binding domain protein 5)
- IBTK (inhibitor of Bruton tyrosine kinase)
- VASP (vasodilator stimulated phosphoprotein)
- RHOA (ras homolog family member A)
- FAM114A1 (family with sequence similarity 114 member A1)
- PHF20 (PHD finger protein 20)
- USP34 (ubiquitin specific peptidase 34)
- DNAAF9 (dynein axonemal assembly factor 9)
- LGALS1 (galectin 1)
- CENPE (centromere protein E)
- INHBA (inhibin subunit beta A)
- DNER (delta/notch like EGF repeat containing)
- FBXL2 (F-box and leucine rich repeat protein 2)
- PCNX1 (pecanex 1)
- ANKRD12 (ankyrin repeat domain 12)
- METTL15 (methyltransferase 15, mitochondrial 12S rRNA N4-cytidine)
- HMGA1 (high mobility group AT-hook 1)
- TPM4 (tropomyosin 4)
- P4HA1 (prolyl 4-hydroxylase subunit alpha 1)
- GLG1 (golgi glycoprotein 1)
- SLC25A37 (solute carrier family 25 member 37)
- PRKRIP1 (PRKR interacting protein 1)
- FAM193A (family with sequence similarity 193 member A)
- RNF149 (ring finger protein 149)
- MARK3 (microtubule affinity regulating kinase 3)
- ATP5F1B (ATP synthase F1 subunit beta)
- HIP1 (huntingtin interacting protein 1)
- LOC112694756 (uncharaterized LOC112694756)
